Gene list: LJP005 BT20 24H-withaferin-a-1.11
Species: Homo sapiens
Database: Enrichr library LINCS L1000 Chem Pert
Set type: genes differentially expressed after treatment with a drug or compound
Resource: https://clue.io/

Up-regulated or higher (49):
HBEGF, ABCB6, SLC16A6, PTX3, SCRG1, TFF1, SLCO4A1, LDLR, CBR3, H2BC12L, BAG3, ABHD2, MAP1B, CRYAB, NTS, BEX1, MMP3, RND3, CDKN1A, KRT6B, MYO10, KDM3A, KEAP1, GDF15, AZGP1,
DKK1, ISG20, SLC7A11, FGF13, ODC1, SQSTM1, CTSL, FOSL1, GLRX, DDX10, JMJD6, KRT6A, H2BC12, TUBB2A, STXBP1, PDZK1IP1, SEC62, AKR1C1, CXCL8, SLC6A8, HMOX1, TAL1, AKR1C2, SPRR3

Down-regulated or lower (36):
ACSL5, AHR, ALDH1A3, ASPN, C3, CAPN1, CD200, CD93, CDH3, CMAHP, COL5A1, DAAM1, DMD, DTX4, GRAMD2B, KCTD12, LZTFL1, MEIS1, MUC1, MUC16, MXRA5, NR2F1, NR2F2, NREP, NRIP1,
PLCB1, PLCB3, RAB25, RARRES1, SMYD2, TFPI2, TMC5, TRIB3, UCP2, VDR, WFDC2
